Organism: Mus musculus
Source: Enrichr library RNAseq Automatic GEO Signatures Mouse
Set type: genes differentially expressed between conditions of a GEO RNA-seq study

Up-regulated or higher (250):
2310030G06Rik, Acad12, Acsbg1, Acvr1c, Adcy3, Afm, Agpat5, Akap6, Akr1b8, Akr1c13, Aldoc, Aloxe3, Amd-ps3, Ankrd55, Arap2, Arg2, Arhgap11a, Arhgap5, Arr3, Arrdc3, Asb16, Asic1, Ass1, Atl1, Atp6v0c-ps2,
B3galt2, BC027072, Bmi1, C4b, Calml4, Casp7, Cbln1, Ccdc85a, Cdkl1, Cdkn2c, Cga, Chchd2, Clpx, Cntn4, Cplx2, Crbn, Crebrf, Creg2, Creld2, Crem, Crlf1, Crybg3, Cubn, Cul1, Cyp1a1,
Dclk3, Ddit3, Ddx43, Depdc7, Diras1, Dmtn, Dnaaf11, Dnajb2, Dnajb4, Dnajb9, Dnajc12, Dner, Doc2a, Dpysl5, Drc8, Drgx, Efcab6, Efcab7, Elmod1, Entpd4, Entpd4b, Epcam, Erich5, Etnppl, Fads2b,
Fam163b, Fam229a, Fdft1, Fgf12, Filip1, Ftl2-ps, Fzd5, Gabarapl1, Gabrd, Gabrr3, Gcat, Gem, Gldn, Glns-ps1, Glo1-ps, Gls2, Gm10479, Gm10557, Gm11478, Gm12663, Gm13034, Gm13135, Gm13169, Gm13231, Gm13394,
Gm16505, Gm16867, Gm20431, Gm20662, Gm21092, Gm21451, Gm4353, Gm44954, Gm5436, Gm5499, Gm6394, Gm7334, Gm7336, Gm7887, Gm7993, Gm8113, Gng4, Gngt1, Gpnmb, Guca1a, Gucy1b1, H2bc21, H2bc6, H4c9, Hmga1b,
Hnmt, Hoxc5, Hsf4, Hspa12a, Hspa5, Hspb6, Hspe1, Ica1l, Id4, Ighg2b, Ighg2c, Ighg3, Ighv3-6, Igkc, Igkv1-117, Igkv8-30, Ikzf5, Impg2, Insyn2b, Itih3, Kbtbd7, Ky, Lama1, Lca5, Lin28b,
Lix1, Lrrc4c, Lurap1l, Luzp2, Mblac2, Mchr1, Medag, Mesp1, Mkks, Nab1, Nadk2, Nap1l5, Nefh, Nlrp5-ps, Nol3, Npy6r, Nxnl1, Nxph3, Nxt2, Pcna-ps2, Pdzph1, Pla2g7, Pls1, Pole3, Pole4,
Pomp, Pon1, Ppl, Ppp2r2b, Prkcz, Prr13, Psat1, Rab5a, Rad21l, Rasal1, Rasl10b, Rbpj-ps3, Rcan2, Rhov, Rida, Ripk4, Rlbp1, Rnf227, Rnf34, RP23-253I14.4, Rpp25, Rps7-ps3, Rrm2b, Rwdd4a, Sack1f,
Sacm1l, Samsn1, Sccpdh, Scgn, Scoc, Sel1l3, Selenok, Sertm2, Sgcz, Sgsm1, Sirt1, Skp1, Slc34a1, Smim3, Snx3, Spata1, Spcs3, Spint1, Ssbp4, Stard4, Stc2, Stk33, Svip, Syt10, Syt4,
Tal2, Tcfl5, Tchh, Thbs4, Tlcd4, Tmem179, Tmem202, Tmem41b, Tmem59l, Tppp, Trank1, Ttc34, Txnl1, Vamp7, Vmn2r-ps16, Wnt10a, Zbtb11, Zbtb18, Zc3hav1, Zfp1004, Zfp534, Zfp706, Zfp868, Zfp980, Zmat4

Down-regulated or lower (250):
Or5m3b, Numbl, Gm26983, Fam229b, Vmn1r61, Gm26929, Fbln2, Gm16177, Slc9a5, Gm9877, Gse1, Gm17082, Gm12895, Bmp1, Zgpat, Brpf3, F830016B08Rik, Aldh1l2, Ifi209, Nav2, Farp2, Gm12896, Kif21b, 1700109H08Rik, Tmem181a,
B4galt2, Sv2a, Lrch2, Tk1, Brf1, Tnik, Scml2, Cmtr2, Agr2, H1f1, Gm7985, Dglucy, A430033K04Rik, GM15662, Mknk1, Gm20111, Mdfic2, Zfp41, H2bc15, Zfp592, Adgrl1, Tet3, Lrit3, Tmem150a, Xpnpep1,
Rai1, Espl1, Atp13a1, Stac, Adam11, Gm13351, Ccdc107, Trim12a, Pea15a, Adgrb2, Fer1l6, Stat2, Lst1, Serpina10, Pgc, Ppm1h, Mri1, Astn2, Mob3c, Camkk2, Gm16464, Srcap, Tspan9, Hdac1, Tmc7,
B430218F22Rik, RP23-402O17.1, Tnrc6c, Gm9403, Efna5, Lrp4, Med12, Nrep, Mcm10, Samd5, Tgtp2, Gm16574, GM10999, C030048H21Rik, Fam193a, Ankrd16, Rtp4, Gm13288, Rnf150, Arhgef7, Mpped2, Cacna1g, H3c1, Kmt5c, Zmiz1,
Potefam3d, Osbpl3, Nptx2, Wdfy3, Kmt2d, Mfap2, Cracr2a, Gm9772, Rhd, Cdc25c, Nfic, Trim3, Dnmt3a, Tmem38b, Mov10, Atp10b, Gm20458, Potefam3c, Fat3, 4930447C04Rik, Sult2b1, Ptprs, Myo9b, Plekhg4, Sap25,
Srgap2, Dusp26, Ccr4, Pycr1, Gm14410, Ckap2, Pias3, Pals2, Ifi44, Ccdc187, Nin, Ncor2, Vcan, Gsdme, Cyp4f18, H4c2, D430019H16Rik, Ocrl, Pou1f1, Ptprcap, Bdh2, Ldc1, Rps11-ps1, Isg15, Gm16042,
Slc8a3, Tafa3, Gm2244, Rcor2, Ccnd2, Retreg1, Zfp619, Cherp, A930018M24Rik, Rhox8, Gm13854, Gm7694, Ndst1, Mpp3, Btla, Capns2, Mdga1, Plcl2, Fgd1, H2ac15, Gal3st2b, Rbm11, B3gnt2, 2410002F23Rik, Gm15916,
Ifi206, Exo1, Scarb1, Rhobtb1, Gm13301, Zfp532, Napsa, Tmem181b-ps, Nlrp1c-ps, Gm12403, Zfp738, Prl2c3, Gm20422, Dcx, Mylk, Ripor3, Mrtfa, Unc5b, Tnfaip8l2, Spata46, Sidt2, Crebbp, Bicra, Tpsg1, Myo1b,
Lcor, Igsf9, Tmem26, Gm16420, Lpcat2, Zan, Adgrf4, Cntnap3, Gbp3, H3c11, Nckap5l, Dlgap5, Smarcd2, Ankrd52, Ttc17, Kel, Aard, Gucy2f, Gm15897, Armcx4, Prmt8, Nos1ap, Cacng3, Atp7b, RP24-502D8.3,
Rbmx, Gbp5, Ephb3, Creb5, Fam3d, Ralgapa2, Slco4a1, Slc9a1, Gm15989, Ankle1, Ehd4, AU022252, Adnp, Gm16113, Eif4a-ps4, H2bc9, Xylt2, Usp18, Ltbp3, Gprin3, Gm2163, Impg1, Defb11, Slc4a7, Rps12l1

Set: Pineal Glands Alzheimer Disease GSE129586 1
Study: GSE129586
